Organism: Homo sapiens
Source: Harmonizome dataset CMAP Signatures of Differentially Expressed Genes for Small Molecules
Set type: small molecule perturbation
Association: gene-small molecule associations by differential expression of gene following small molecule perturbation
Measurement: gene expression by microarray

Increased expression (97):
PDE10A, CHST11, KIR2DL1, PRKCE, TK2, TNFSF4, IL1B, CDK18, GGA1, FKBP5, ATP10A, IL17RA, IQCK, ZMIZ2, EMC3, NRP2, NSUN6, PCDHGB5, MFN2, IL11, HIGD2A, ZNF749, PDZK1, BTN3A1, ERG28,
AKAP7, SORBS1, SLC16A3, IFFO1, PPARD, HIC2, RPS4Y1, MAP3K9, KLF2, FRMD1, VIPR2, RHOT2, DNAJB12, VAV2, SGK2, TMEM209, TAT, SQSTM1, PRKCD, EGFL7, PHLDA3, LPIN1, SENP6, CLCN1, FABP4,
RPL10, HBQ1, TFEB, CWH43, EFNA3, BTRC, ST3GAL4, FBXL7, VPS37A, MYC, CDH7, MBD2, ARHGAP26, SNTB1, DHODH, JUN, TRIM29, LUZP4, PVT1, DHX34, RIN3, MRPS12, KIRREL1, AMBRA1, LRRN2,
CSF2, OAS1, PLIN2, PDGFB, BTBD18, CSF1, AIF1, PPP2R3A, GAL, KRT31, MECP2, PPIL2, ANKRD55, FKBP10, SEMA3F, SCN9A, OASL, ENTPD5, CITED2, NPFFR1, ANGPTL4, AQP3

Decreased expression (97):
- ABHD4 (abhydrolase domain containing 4, N-acyl phospholipase B)
- ABI3BP (ABI family member 3 binding protein)
- ACADS (acyl-CoA dehydrogenase short chain)
- ADGRB2 (adhesion G protein-coupled receptor B2)
- AFDN-DT (AFDN divergent transcript)
- ALPK3 (alpha kinase 3)
- AOC2 (amine oxidase copper containing 2)
- ARHGAP45 (Rho GTPase activating protein 45)
- ARHGEF28 (Rho guanine nucleotide exchange factor 28)
- BMP4 (bone morphogenetic protein 4)
- C1RL (complement C1r subcomponent like)
- C22orf46P (chromosome 22 open reading frame 46, pseudogene)
- CARF (calcium responsive transcription factor)
- CCN2 (cellular communication network factor 2)
- CCP110 (centriolar coiled-coil protein 110)
- CD79A (CD79a molecule)
- CERS4 (ceramide synthase 4)
- CHM (CHM Rab escort protein)
- CPLANE1 (ciliogenesis and planar polarity effector complex subunit 1)
- CSGALNACT2 (chondroitin sulfate N-acetylgalactosaminyltransferase 2)
- CXCL1 (C-X-C motif chemokine ligand 1)
- CXCL8 (C-X-C motif chemokine ligand 8)
- DRC4 (dynein regulatory complex subunit 4)
- DSCAM (DS cell adhesion molecule)
- EDIL3 (EGF like and discoidin domains 3)
- ENTPD7 (ectonucleoside triphosphate diphosphohydrolase 7)
- ERCC2 (ERCC excision repair 2, TFIIH core complex helicase subunit)
- EVI2B (ecotropic viral integration site 2B)
- F13A1 (coagulation factor XIII A chain)
- FAM186A (family with sequence similarity 186 member A)
- FBXO31 (F-box protein 31)
- FCGR2A (Fc gamma receptor IIa)
- FMO4 (flavin containing dimethylaniline monoxygenase 4)
- GAN (gigaxonin)
- GDAP2 (ganglioside induced differentiation associated protein 2)
- GLDC (glycine decarboxylase)
- GMEB1 (glucocorticoid modulatory element binding protein 1)
- GPR37 (G protein-coupled receptor 37)
- GSTCD (glutathione S-transferase C-terminal domain containing)
- H4C3 (H4 clustered histone 3)
- HERC3 (HECT and RLD domain containing E3 ubiquitin protein ligase 3)
- HOXA2 (homeobox A2)
- IFIT2 (interferon induced protein with tetratricopeptide repeats 2)
- IGFBP1 (insulin like growth factor binding protein 1)
- IRF2BP1 (interferon regulatory factor 2 binding protein 1)
- KANSL1L (KAT8 regulatory NSL complex subunit 1 like)
- KLF15 (KLF transcription factor 15)
- KREMEN2 (kringle containing transmembrane protein 2)
- LHPP (phospholysine phosphohistidine inorganic pyrophosphate phosphatase)
- LOC730101 (uncharacterized LOC730101)
- LRP2 (LDL receptor related protein 2)
- LRRK1 (leucine rich repeat kinase 1)
- MMP13 (matrix metallopeptidase 13)
- MTERF4 (mitochondrial transcription termination factor 4)
- MYOC (myocilin)
- NEK11 (NIMA related kinase 11)
- NPIPB3 (nuclear pore complex interacting protein family member B3)
- OSMR (oncostatin M receptor)
- P2RY6 (pyrimidinergic receptor P2Y6)
- PADI2 (peptidyl arginine deiminase 2)
- PCOLCE (procollagen C-endopeptidase enhancer)
- PLK2 (polo like kinase 2)
- POLL (DNA polymerase lambda)
- PRKAA2 (protein kinase AMP-activated catalytic subunit alpha 2)
- PTGS2 (prostaglandin-endoperoxide synthase 2)
- PTPRS (protein tyrosine phosphatase receptor type S)
- QPCTL (glutaminyl-peptide cyclotransferase like)
- RGS17 (regulator of G protein signaling 17)
- RWDD2A (RWD domain containing 2A)
- SCEL (sciellin)
- SELENOP (selenoprotein P)
- SHPK (sedoheptulokinase)
- SHROOM2 (shroom family member 2)
- SIX1 (SIX homeobox 1)
- SLC2A8 (solute carrier family 2 member 8)
- SLC38A12 (solute carrier family 38 member 12)
- SOSTDC1 (sclerostin domain containing 1)
- SPRY1 (sprouty RTK signaling antagonist 1)
- SRD5A3 (steroid 5 alpha-reductase 3)
- SSBP3 (single stranded DNA binding protein 3)
- ST3GAL5 (ST3 beta-galactoside alpha-2,3-sialyltransferase 5)
- SYNGR3 (synaptogyrin 3)
- TAS2R1 (taste 2 receptor member 1)
- TGFB3 (transforming growth factor beta 3)
- TH (tyrosine hydroxylase)
- TNFSF15 (TNF superfamily member 15)
- TUBA3C (tubulin alpha 3c)
- VEZT (vezatin, adherens junctions transmembrane protein)
- VN1R1 (vomeronasal 1 receptor 1)
- VNN2 (vanin 2)
- WDR62 (WD repeat domain 62)
- WFDC2 (WAP four-disulfide core domain 2)
- ZC2HC1C (zinc finger C2HC-type containing 1C)
- ZFPM2 (zinc finger protein, FOG family member 2)
- ZNF230 (zinc finger protein 230)
- ZNF286A (zinc finger protein 286A)
- ZNF446 (zinc finger protein 446)

Gene list: pioglitazone-5977
